# ADNP DEFICIENCY MOUSE GSE4068 CREEDSID GENE 718 UP

Organism: Mus musculus (genes given as human orthologs)
Source: ChEA3 benchmark signatures
Content: genes that go up after a single transcription factor is knocked out, knocked down or overexpressed (GEO study)

Genes (430):
COPA, PGD, COL18A1, MARCKSL1, CD24, SEC61B, RHOA, TMSB10, ZMYND19, ATAD3A, CHMP4B, EIF3I, IVNS1ABP, MRPL23, CDC34, RNF44, UBR5, BSG, BNIP3, CDCA7, CARM1, PHF23, EIF6, GMNN, CKS2,
DNAJC7, F2R, TM9SF2, ERO1A, EMB, SLC16A3, NDUFC2, RNPS1, OCIAD1, SSNA1, H3-3A, ATP5PF, ANP32A, ALDOA, JUND, KLHL9, ARL6IP1, MED23, SSRP1, CSE1L, LIMD2, HSPE1, DYNLL1, ITM2C, GSTP1,
PKM, UBE2N, IRX3, ATF1, NDUFV2, RHOB, POLR2H, NUP160, DCAF13, PSAT1, COA3, IGFBP2, DNAJC8, MRPS21, TENM3, PTPRF, FBL, MLF2, GNG5, RPL36AL, BCCIP, PTTG1, CLPTM1L, SMC2, TXNL4A,
GPC3, RPS12, SNRPE, TRPC4AP, PCBP4, RPL19, NUTF2, BCL7C, ABRACL, CST3, PEX7, DDAH2, NDUFA1, TMED2, SRSF4, HNRNPH2, GPX3, MTAP, CCT5, NARS1, SPCS2, NONO, RPS24, PET100, ACTN4,
ILF2, POLDIP3, ALYREF, TRIM28, UBE2G1, RPL22L1, TMX1, METTL9, HNRNPUL1, SENP3, PPP4C, AJUBA, PSMB6, FAU, GPS1, NOC2L, MTM1, MEST, SSBP1, CLINT1, RCN2, NAP1L1, FKBP9, MOGAT2, GAS5,
NDUFA3, SRSF6, CLTC, HNRNPC, CHMP5, CTBP2, LAPTM4A, SNRPC, PSMB7, GET3, MRTO4, TAF10, FN1, RSL1D1, RPL7A, HAX1, TMEM132A, CFL2, CLNS1A, UBA2, COX7C, RPA1, HNRNPH1, NUDT21, SUMO1,
RBM3, ACAT2, MSANTD4, SNORD47, TIPIN, NUP62, EIF4B, PRPSAP1, CNOT9, ATP1B3, HMGCS1, SNU13, RAD51, ATP5F1D, MMD, TSEN34, STT3B, PSMD8, GABARAP, CAPNS1, COX5A, LSM4, DRG1, VDAC3, SAP30,
TKT, SNRPD3, LPCAT1, BUD31, PHC2, HYAL2, RAB7A, COX6A1, EEF1D, SSR1, CHTOP, DUSP6, HK2, CSNK2B, HIGD2A, LLGL1, RNF141, BANF1, APEX1, GNL3, SGTA, SFRP2, UHRF1, LARP1, MLEC,
GARS1, ODC1, PSMA3, HNRNPR, PICALM, CENPC, SELENOW, HACD1, COP1, CSDE1, CNN2, NDUFC1, EIF3F, CYFIP1, HNRNPD, PSMC5, HNRNPK, MORF4L2, ACTA1, MATR3, MESD, CCT7, MRPS18A, QDPR, YBX3,
IPO11, GSTM5, DCTN3, BASP1, DDB1, CNIH1, SLC16A1, H2AZ2, ARL1, HMGB1, RPL36A, USP39, LIN28A, PPM1G, RNF7, PSMD2, NREP, NT5DC2, H1-0, TIMM23, PGLS, POLR2L, MDK, RPL7L1, SRSF9,
CALR, XPO1, LMNB1, IMPDH2, CDC123, SNRNP40, NDN, TIMM13, NAF1, IER2, LRRC58, DNMT1, SLC3A2, CHCHD1, GRPEL1, PCNP, PDIA3, SF1, HDAC1, EIF3K, CDH2, NAP1L4, SNRPD1, HNRNPA1, TMCO1,
GNB1, EIF2B5, PPP2R1A, RRM2, AP2M1, ROMO1, AHCY, UBE2C, UBE2S, POLR2K, SLC2A1, IFITM2, RPL24, COX4I1, SKP1, LBR, NXT1, CYC1, BCAT1, TUBA1A, CNN3, MCM5, DDX50, ANAPC2, CTSL,
NCBP1, OAZ1, COPS3, EEF1E1, RPL39, WTAP, ELOB, PSMG1, ARPC4, RNF149, HINT1, LAMP1, NDUFA7, ST13, PPP2CA, MKI67, SEM1, ATP5PD, SEC13, SNRPD2, GNB2, KIF22, PRELID1, CBFB, ARMCX2,
TOMM5, TNNC1, TSPAN13, PIGQ, PPP1CC, C1QBP, POLR2D, EI24, PSMD14, SINHCAF, NUDC, PSMB3, PSMC4, EIF3B, NDUFB8, SAR1B, HDGF, PUF60, PPP4R3A, PSMA2, CTBP1, NACA, CYB5A, PTGES3, MYL7,
LAPTM4B, CSTF3, CNBP, RFC5, COXFA4, HSD17B12, PEG3, FYRD1, DNAJA1, SLC2A3, MELK, ILK, ARL3, EVL, SNRNP70, ADSS2, NPC2, SLBP, POLR2M, MCM4, PFN1, MAT2A, LSM3, SNRPG, RPL37A,
DNPEP, CRABP1, RPN1, GLYR1, HNRNPDL, RRS1, PGRMC1, TCEAL9, COX8A, BEX2, ATP5MF, EHMT2, EIF1, GOLGA7, RPS13, ADNP, SLC25A39, NOP56, TPI1, PFKL, TIMM10, GRB10, PTRH2, SLC4A7, DDOST,
IGFBP4, ID1, PHF5A, SELENOT, YAF2, TECR, G3BP1, SPCS3, DPF2, RFWD3, TOMM20, ARHGDIA, AP3S1, TOPBP1, NDUFB7, RPL34, RPS4XP3, EIF4A3, NUP153, NELFA, NOP10, HNRNPM, PIP4P2, GALK1, RPL36,
XPNPEP1, KPNA2, PRPF8, ZFP36L1, CLTA
